Silenced gene: ZBTB44
Species: Homo sapiens
Database: CM4AI KOLF21J CRISPRi Gene Perturbation Atlas, Harmonizome

Up-regulated genes (261):
ABCC11, ABHD1, ACTL8, ADAD2, ADAM20, ADCY4, AFF1, AGT, AGTR1, ALDH1A1, ALDH4A1, ALOX15, ALOX15B, AP2A1, ARB2A, ARHGDIB, ARPC1A, ART4, ASB10, ASTL, AWAT2, BABAM2, BCL7A, BMP3, BPIFC,
BSND, C17orf100, C1orf162, C20orf204, CALCA, CCDC190, CCDC195, CCDC60, CCDC66, CCDC92, CCIN, CCL19, CCR4, CD5, CD80, CDH10, CDH19, CDHR5, CDK5R2, CELA2A, CLEC20A, CLEC2B, CLEC9A, CLNK, CNTNAP4,
COX7A1, CPNE6, CPNE7, CPSF4L, CREBBP, CRX, CSTA, CTCF, CTDSPL2, CTSS, CTXND1, CX3CL1, CYP2A6, DBN1, DCTN1, DEFB107B, DEFB109B, DEFB4A, DES, DGAT2L6, DMBT1, DNAH14, DYNLRB2, E2F3, EFCAB6,
EGR2, ELF4, ENPP6, EPPIN, ERMN, ESRP2, ESYT1, ETS2, EXOC1L, FAM114A1, FBXO39, FCHSD2, FOXK1, FPR2, FRMD5, GALNT9, GJA9, GOLGA6B, GPI, GRIN1, GRM6, GTF2A1L, H3-7, HAPSTR2, HAS1,
HES2, HIGD1C, IFIT2, IGFBP7, IL18R1, IRGM, ITGBL1, ITK, KCNA3, KCNH5, KIF19, KLHL6, KLRF2, KRT78, LIMS4, LIPN, LMX1A, LOC124904411, LPA, LRRC31, LRRC55, LRTM3, MAS1, MEIG1, MEOX2,
MFAP4, MNS1, MORC1, MORN5, MPP4, MRLN, MSMP, MYADML2, MYMK, NEB, NELL1, NIPAL4, NOVA1, NPFF, NPPC, NUTM2A, OAZ3, OLAH, OPRL1, OR1A1, OR1N2, OR2A25, OR2A5, OR51L1, OR6B1,
PAPOLB, PBRM1, PBX3, PCDHA3, PCDHA4, PCDHGA3, PCDHGB2, PDE10A, PFN4, PGBDF, PGC, PHF21B, PHF24, PI15, PIRT, PKP1, PLA2G12B, PLA2G2D, PLA2G4D, PNMA8A, POTEF, PPP1R27, PPP1R3G, PPP2R2B, PRKG1,
PRM1, PRPSAP2, PRR20G, PRR27, PRSS54, PTCRA, PTGS2, PTH1R, PURB, QRFP, R3HDML, RAET1E, RBM24, RBPJL, RGS17, RGS21, RIMS3, RNASET2, RNF113B, RNF224, RPL26L1, RSPH6A, RTL9, RTTN, S100Z,
SAMD11, SAMD7, SCIN, SCN10A, SCN2B, SERPINA10, SERPINB2, SERTAD2, SGCA, SH3TC2, SLC23A1, SLC2A2, SLC30A4, SLC35A5, SLC45A2, SLC9D1, SLX4, SMCO1, SMCR8, SMIM14, SMIM31, SNAI1, SP100, SPATA22, SPINK4,
SPMIP2, SPON2, STAB1, SUSD4, SYNCRIP, TAS2R10, TBC1D10C, TEX19, TGFB3, TGFBR3L, TGM5, TIE1, TM4SF4, TMC8, TMDD1, TMEM11, TMIGD2, TNNI3, TRIM60, TRPC7, TSKS, TTLL2, TUBB8, UBR1, UGT1A6,
UGT1A8, UMODL1, UPK1A, VCX3B, WNT5A, WNT8A, WNT9B, ZC3H11C, ZNF821, ZNRF2, ZPBP
